Organism: Rattus norvegicus
Source: Enrichr library DrugMatrix
Set type: genes differentially expressed in rat or human cells and tissues after a compound
Resource: https://ntp.niehs.nih.gov/drugmatrix/

Up-regulated or higher (305):
Dnaja2, Rab5if, Pef1, Cox7b, Nptxr, Abtb2, Thap4, Brk1, Hspe1, Hspa5, S100a1, Capn15, Cxcl12, Osgin1, Pdcd6, Creld2, Trir, Stard10, Pitpnm1, Slc13a2, Bola1, Mag, Hmg20b, Serpini2, P2rx2,
Nat8f3, C9h2orf69, Lage3, Farsb, Nudt4, Leng9, Tprkb, Raly, Mcrip2, Kcna2, Glrx3, Ccng1, Psma2, Ndufb5, Dapk1, Sert1, Trnt1, Rap1gap, S100b, Nme2, Suclg1, Tbca, Cct2, Isyna1, Rpl35a,
UGT1A6, Rdh16, Eif4a1, Vdr, Vps51, Pip5k1c, Chordc1, Baat, Bola3, Mgat3, Pfdn5, Atp6v1f, Gpha2, Ghdc, Lypla1, Mif, Atg12, Pcmtd2, Fmc1, Ybx1, Kmt2b, Dnajc15, S100a4, Yrdc, Mdh2,
Slc9a3, Nupr1, Tceal9, Tmed2, Hadhb, Psmd11, Gsta2, Rai14, Napa, Ndufb7, Mrpl14, Ndufa3, Tacstd2, Tmbim6, Tmem256, Shmt2, Aadat, Rrp7a, Srrm2, Spp2, Timm8a1, Trappc6a, Bag1, Ndufb8, Tpt1,
Uqcrh, Ppm1f, Gsta3, Hypk, Tgoln2, Timm13, Hspa8, Jag1, Capn9, Map2k5, LOC690109, Psmb7, Cox18, Pabir1, Kdelr2, Arf5, Dusp2, Vamp4, S100a16, Tsc22d3, Spcs3, Hand1, Ldhal1, Scp2, Tmem223,
Rtcb, Slc7a12, Rpsa, Col18a1, Nfe2l2, Anapc2, G0s2, Grpel1, Dusp11, Capg, Ran, Ctsd, Spon2, Emcn, Col4a5, Rbis, Igfbp5, Txn1, Plin3, Gabarap, Gnpnat1, Rpl32, Sdf2l1, Plod2, Smad5,
Rpl39, Psmb4, Luc7l2, Cryab, Slk, Rps7-ps20, Slc4a11, Clcnka, Pkd2, Higd2a, Tfrc, Chchd3, RGD1565157, Atp5f1a, Rps20, Pklr, Churc1, Tmed7, Ppp1r1a, Ibsp, Pfdn1, Mien1, Mpnd, Vps25, Ctsh,
Edf1, Rida, Bdh2, Chd1l, Slc25a10, Polr2f, Pck1, Mrps33, Pdcd6ip, Hmgb1, Chdh, Ninj1, Amacr, Mpst, Trappc5, Atp5pb, Nherf1, Atp5f1d, Dao, Memo1, Tm9sf2, Fgf9, Sptbn2, Adra1b, Cope,
Ubl3, Sars1, Tnf, Eif3h, Ndufs6, Vps29, Sostdc1, Ppp2cb, Tmem14c, Amfr, St6galnac3, Rps17, Akr1b1, Ube2v2, Cdc50a, Ndufs2, Scn1b, Ilk, Mrpl41, Herpud1, Sar1b, Bzw1, Nop10, Manf, Acta2,
Uqcc2, Ptpn7, Nlgn2, Atp5mf, Echs1, Akap4, Cdkn1c, Mrps5, Atp1b1, Fth1, Slc6a12, Atp6v0b, Dgcr6, Hsd17b10, Ces1e, Ltap1, Slco4a1, RGD1563521, Cmbl, Gorasp1, Rhoc, Ndufb10, Defb1, Cept1, Banf1,
Foxn3, Rpl10, Usp2, Son, Asic3, Pacc1, Perp, Ankrd13c, Ciao2b, Selenof, Katnbl1, Gldc, LOC103690178, Gadd45gip1, Nubp1, Lamtor2, Ppp1ca, Pld2, Abhd8, Txndc15, Zfp746, Mpc1, Klhl22, Hibadh, Rps10,
Slco1a1, Hddc3, Lyz2, Umod, C5h1orf210, Hoga1, Atp5mc1, Ndufv2, Gchfr, Rps8, Ppp4r3a, Tmem205, Foxa3, Hao2, Slpi, Timm21, Timm10, Ciao2a, Ppp1r36, Auh, Glod5, Arhgap18, Bcl7c, Cisd1, Tarbp2,
Snn, Ncbp1, Mrps23, Cyp1a1, Sdhd

Down-regulated or lower (295):
Abhd14b, Abhd17c, Acaa1b, Acaa2, Acadl, Acadm, Acox1, Acsl4, Adh1c, Adora3, Adss2, Agrn, Agxt2, Akr1a1, Akr7a3, Alad, Alas2, Aldh6a1, Ammecr1l, Anp32a, Anp32e, Anpep, Ap2m1, Apcs, Apoe,
Arid2, Arl2bp, Arl8b, Atp5f1c, Atp5mc2, Atp5mc3, Atp6ap2, Atp6v1a, Atp6v1c1, Atrnl1, Bckdhb, Bex3, Bkgd, Bri3, Btbd2, Btf3, C13h1orf115, C18h18orf32, C1qbp, Ca3, Calb1, Calm3, Casr, Cavin3, Cbs,
Ccdc47, Cd63, Cd74, Cdc42, Cdipt, Cdo1, Ces1c, Ciapin1, Cidea, Clp1, Clpx, Cltc, Cltrn, Cndp1, Cnppd1, Coa5, Col4a1, Commd8, Copb2, Cotl1, Cpt1a, Crtap, Cryz, Ctdsp1, Ctsl,
Cul3, Cwc27, Cxxc5, Cycs, Cyp2e1, Dab2ip, Dcn, Ddc, Ddx6, Degs1, Dgat2, Dlc1, Dpp4, Dpp7, Dpys, Dusp3, Dusp7, Ece1, Eef1b2, Egln1, Eif4g2, Eif5, Eln, Emc3, Epcam,
Ephx2, Ethe1, Ezr, Fabp4, Fahd1, Fasn, Fbln5, Fbxo7, Fbxw11, Fbxw5, Fhl1, Fmo1, Fxyd2, Gars1, Gatm, Gclc, Ggh, Glb1, Glmp, Gpx3, Gstt3, Gucy1b2, Guk1, Haao, Hadh,
Hbs1l, Hexa, Hsbp1, Iah1, Idh3g, Igfbp3, Igsf11, Inmt, Ivns1abp, Jup, Kat2b, Kiaa1191, Kifc1, Klc1, Lamp1, Lamtor1, Ldhb, Ldhd, Lhpp, LOC302085, Lrp2, Lrpap1, Ltbp4, Lypla2, Macrod1,
Maf, Manba, Marchf6, Mat2b, Mbd3, Mesd, Mgst1, Mrfap1, Mrps16, Msrb1, Ndrg1, Ndufaf8, Ndufs7, Nek7, Nit1, Npm1, Nr0b2, Nrep, Nsmaf, Ntmt1, Nudt14, Nudt16l1, Odc1, Osbpl9, Ostf1,
Oxa1l, Palm2akap2, Papss1, Pbld1, Pccb, Pecr, Pgam1, Pgap6, Pkig, Plac8, Plau, Plekha1, Plpp2, Pnpla2, Pnrc1, Popdc2, Ppp3ca, Prph, Psat1, Psmg1, Psph, Ptcd3, PTHR1, Ptpro, Pts,
Pttg1ip, Pyroxd2, Rab29, Rbm8a, Rbpms2, Ren, Rere, RGD1561181, RGD1564906, Rhcg, Rhog, Rhot1, Rin2, Rmnd5a, Rnf10, Rnf5, Rpl10a, Rps11, Rps15, Rraga, RT1-Da, Rtl8a, Scnm1, Sdhb, Selenop,
Serp1, Sf3b2, Sfrp2, Sft2d2, Slc22a12, Slc22a18, Slc25a3, Slc29a3, Slc37a4, Slc3a1, Slc40a1, Slc4a4, Slc6a8, Slc7a7, Snx5, Sod1, Sod2, Sorbs1, Sparc, Sptbn1, Srsf5, Stat3, Stmn1, Sult1c2a, Sumo3,
Swi5, Sypl1, Tagln2, Tcp1, Tff3, Tgm2, Thada, Thnsl2, Tmem134, Tmem176a, Tmem252, Tmem50a, Tmlhe, Tns1, Tollip, Tpcn1, Trim28, Trim35, Triobp, Tsen34, Tspan3, Tst, Tubb4b, Txnip, Uap1l1,
Ube2b, Ube2z, Ucp1, Ugdh, Uhrf2, Upb1, Uso1, Vdac2, Vdac3, Vim, Wbp2, Wdr1, Wdr13, Xylb, Ybx3, Zeb1, Zfp36l1, Zfp36l2, Zfp469, Znrf1

Gene set: NN-Dimethylformamide-1400 mg/kg in Saline-Rat-Kidney-1d
